Organism: Homo sapiens
Source: CM4AI KOLF21J CRISPRi Gene Perturbation Atlas, Harmonizome

Up-regulated genes (232):
A1BG, ABCC12, ACAT2, ACSF2, ADAM7, ADAT3, ADH1B, ADISSP, AFM, AKR1D1, ALOX5AP, ALOXE3, ANAPC11, ANKK1, ANKRD40CL, ANXA13, APOBEC4, APOO, AQP7, ASB12, ASPSCR1, ATP2B3, B4GALT2, BFSP2, BRD3,
C16orf78, C17orf114, C1orf141, C1QL3, C2CD4B, C2orf66, C8B, CA10, CACNA2D4, CACNG3, CACNG6, CAPZA1, CCDC190, CCNH, CCR1, CELA3A, CFAP141, CGB7, CHAC1, CHI3L1, CHRM3, CIMIP7, CLEC17A, CLEC7A, CLIC2,
COL3A1, COL6A5, COLEC10, CORIN, CPHXL, CRYBG2, CSF1R, CST9, CWC22, CXCR6, CYP4F12, DNAJC5B, DOK2, DQX1, DUSP8, DUXB, DYNLT4, EPGN, EPHA10, EPHA5, ERP44, ESX1, EXTL1, FAM217A, FAM9C,
FBN2, FCMR, FGF17, FOXN4, FRG2C, GBF1, GBP3, GCH1, GDF6, GDPD3, GFI1B, GJB1, GLDN, GNRH2, GOLGA6L7, GPHRA, GPR26, GPR62, GRP, GSC2, GYPB, H1-6, H4C12, HAO2, HBA2,
HK3, HNRNPH1, HOGA1, HSPB9, IGF2, IL22RA2, ITGA8, ITGB3, ITGBL1, ITPKA, JSRP1, KCNF1, KCNV1, KCTD4, KDM4A, KIFC2, KLF6, KLK11, KLRC1, LGALS9, LHFPL2, LILRB3, LORICRIN, LRRC73, LTA,
LTB, LYSET, MAL, METTL2A, MR1, MRTFB, MYCN, MYMK, MYOC, NCF1, NELFCD, NHLRC4, NKIRAS2, NKX3-1, NR1H4, NXPH3, OLIG1, OR10G3, OR13C4, OR2AJ1, OR2I1, OR56A3, OR9Q1, OVCH1, P2RY13,
PCDHGB3, PDE6A, PEAK3, PEAR1, PENK, PHOX2A, PHYHIP, PHYKPL, PLCD4, PLIN4, POU4F2, PPP1R14D, PPP1R2B, PPP2R3C, PRDM1, PRR35, PRSS54, PSD3, PTH1R, PTRH1, PXN, PYROXD1, QTRT1, RAX, RBM8A,
RGS4, RHOXF2, RPH3A, RSPH4A, RSPO1, S100A2, SAP130, SCGB1A1, SCIN, SCML2, SCNN1B, SDR9C7, SERPINB2, SH3BGRL3, SIM2, SLC12A3, SLC18A1, SLC22A10, SLC22A25, SLC22A7, SLC23A3, SLC25A31, SLC6A13, SMCO3, SMIM5,
SMPD3, SMPX, SPATA31H1, SPATA9, SSTR2, STIP1, SYPL1, TACC1, TACSTD2, TCAF2, TECPR1, TECTB, THBD, THEM5, THOC3, TMEM244, TMIE, TMPRSS7, TNFRSF18, TPSD1, TRPV6, UBQLN2, VARS2, VIT, WFDC6,
WNT2, WT1, XCR1, ZAP70, ZNF320, ZNHIT6, ZPLD1

Silenced gene: KLF10
